alvespimycin
Homo sapiens, DSigDB

Evidence: expression signature from Connectivity Map microarrays

Up in HL60 cells (41):
ABHD3, AHSA1, BAG3, BST2, CACYBP, CASP1, CHORDC1, CRYZ, DNAJA1, DNAJB1, DNAJB4, DNAJB6, ENGASE, FAM13A, FKBP4, HIBCH, HSP90AA1, HSP90AB1, HSPA1A, HSPA1B, HSPA4, HSPA4L, HSPA6, HSPA8, HSPB1,
HSPH1, MS4A6A, PCBD1, PDE4B, PLOD1, PPID, PRKACB, SERPINH1, SLC5A3, SNAP23, SNORD14C, SNORD14D, SPATS2L, ST13, STIP1, TMEM135

Down in MCF7 cells (23):
- BCL3 (BCL3 transcription coactivator)
- JUNB (JunB proto-oncogene, AP-1 transcription factor subunit)
- ID1 (inhibitor of DNA binding 1)
- TFRC (transferrin receptor)
- RGS16 (regulator of G protein signaling 16)
- RBBP6 (RB binding protein 6, ubiquitin ligase)
- ZFP36L2 (ZFP36 like 2 zinc finger CCCH-type)
- PMS1 (PMS1 homolog 1, mismatch repair system component)
- TSEN2 (tRNA splicing endonuclease subunit 2)
- NXT1 (nuclear transport factor 2 like export factor 1)
- SCO2 (synthesis of cytochrome C oxidase 2)
- IER2 (immediate early response 2)
- CYP1B1 (cytochrome P450 family 1 subfamily B member 1)
- HES1 (hes family bHLH transcription factor 1)
- P2RY2 (purinergic receptor P2Y2)
- PRKCD (protein kinase C delta)
- MYC (MYC proto-oncogene, bHLH transcription factor)
- ACKR3 (atypical chemokine receptor 3)
- NFKBIA (NFKB inhibitor alpha)
- ZFP36L1 (ZFP36 like 1 zinc finger CCCH-type)
- SPATA2L (spermatogenesis associated 2 like)
- AREG (amphiregulin)
- SYTL2 (synaptotagmin like 2)

Up in MCF7 cells (62):
SLC7A11, SNORD45C, BAG2, HERPUD1, FXR1, ADCY7, TSPYL2, SLC5A3, HMGCS1, TMEM135, TSPYL4, ZNF165, ARG2, HSPA4L, ABHD4, DNAJB4, ZNF227, P4HA2, RCAN1, CACYBP, RGS2, CSRP2, RSRC2, DDIT4, BTG2,
CASP7, RFPL2, HSPH1, SNAP23, SH3BGR, GTF3C3, CHORDC1, DHRS2, MICB, HSPA1A, SNORD45A, BRF2, NAP1L2, HSPA1B, ME1, DNAJA1, FGFR2, PPID, HSPA6, HIKESHI, SERPINH1, DNAJB6, ZC3HAV1, RABGGTB, SNORD45B,
ABHD3, DNAJB1, HMOX1, UNKL, CCNG2, DIP2C, CREBZF, TES, DIDO1, OSBPL1A, SGK1, MLLT11

Down in PC3 cells (4):
DTL, CCNE2, CYP1B1, VEGFA

Up in PC3 cells (19):
HSPA1B CHORDC1 DNAJB1 CCN2 HSPB1 IL7R HSPH1 SERPINH1 HSPA4L DNAJA1 PDZD2 OXTR HSPA1A FKBP4 HSPB8 DNAJB4 AHSA1 P4HA2 HSPA6
